LSR
Homo sapiens, Harmonizome dataset LINCS L1000 CMAP CRISPR Knockout Consensus Signatures

lipolysis stimulated lipoprotein receptor.  (NCBI Entrez Gene Database, 51599)

Link: https://ncbi.nlm.nih.gov/gene/51599
Set type: gene perturbation
Association: gene-gene associations by differential expression of gene A following perturbation of gene B
Measurement: gene expression by L1000 assay

Increased expression (250):
GAPDH, SLPI, IFI27, ISG15, C3, DES, PIP, APOD, CASP10, CFB, HSPB8, GPRC5A, IFITM1, TNNC1, IKBKE, ACTG2, GPX3, FABP4, ASS1, L1CAM, RBM34, OAS1, FN1, TAGLN, S100A7,
IFIT1, MMP7, IFI6, IL6, PLAAT3, TFPI, SCNN1A, PARP12, LCN2, AMIGO2, LYPD1, MVP, LCP1, CCL20, CFD, TM4SF1, ATP1B3, IFI44L, STXBP2, IL32, CYTL1, MT1HL1, MXRA5, PROM1, ACTC1,
LIMCH1, LXN, ISG20, TGM2, CXCL13, ATP1A2, CXCR4, LGALS3BP, ATF3, PDZK1IP1, SLC1A1, VAMP8, LDHA, NVL, TRIM14, MT1M, CNPY3, MT1G, PPP1R1A, MT1H, ABCG2, TNFSF10, NNMT, GNAS, TNIP1,
CHRDL1, LIF, SP110, GOLGA8A, KRT18, SLC16A6, ATIC, ZYX, ZNHIT1, CRABP1, MUC5B, BUD23, MT2A, DUSP5, NPEPL1, MGP, CNIH4, MYH10, PSMC2, CLDN5, POLR2D, CCL2, MFAP4, DMBT1, GTF3A,
SLC67A1, BPIFA1, PODXL, NMRK1, TIMM8B, MYH11, SEMA3G, NPTX2, SCGB2A2, THBS4, HBEGF, EFNA1, PCNA, MAOA, KRT17, PLK2, VDAC2, H2BC5, RAB29, RPL14, CDKN1A, QPRT, TMEM41B, AMDHD2, ATP5MF,
PRR4, RNASET2, JUP, MT1X, ACKR1, FOSB, MUC4, PARP4, BMERB1, LPAR6, SOHLH2, NR4A2, CCL8, SLC35G2, TUBA4A, STAT1, EIF3F, RBPJ, LRRFIP1, EOLA1, AVPI1, CD55, TNXB, LDB3, CKM,
DUSP4, NRN1, SOD3, RBM47, STYXL1, SMPX, CXCL5, SULT1A1, PARVA, IRF7, PRDX1, FBLN2, H2AZ2, THNSL2, BST2, TMBIM6, DUSP3, SSR4, RRAGD, ABHD4, LPP, CCL18, GSTK1, FAM107A, RRAD,
UFM1, HBP1, MICAL2, ALDH2, KRT14, COL2A1, DEGS1, TALDO1, PLN, NQO2, NUDT9, PSMA7, CSRP1, ALOX15B, CRBN, TAF10, KIF1A, SEMA3C, AK4, LAMC1, SLC20A1, NNAT, PPCS, KIAA0040, SOWAHC,
MRPL17, FABP7, NAGK, ADIPOQ, ALDH3B1, BBLN, SERPINB8, SLURP1, TIGAR, MPV17, AKR1B10, GUK1, BCAP31, GLA, LPO, TNFSF13, FAM50A, EPHA2, WBP4, NOTCH1, WWC1, OLFM1, MEA1, MET, KYNU,
PSMB8, PNPLA2, CSTB, FBLN5, S100A11, GGPS1, COPS6, PIN4, GRN, CASD1, OSBPL9, TTN, TSPAN4, PSMA1, CARHSP1, SFTPD, CTSB, SMR3B, RND3, CYP3A5, TNNI2, CRNN, CREBL2, STATH, CEBPB

Decreased expression (249):
SSBP2, BASP1, MAP7, LSR, MARCKS, FGFR3, CA2, HLA-DRA, CDCA4, HLA-DPA1, SERPINE2, ANPEP, BAMBI, MMP1, CDC42EP3, SERPINB2, CAST, GRIA2, LAMP5, BEX1, TFF1, ENPP2, ALCAM, MYB, PTGER4,
NEAT1, TLE4, CIT, EMX2, EFNB2, NPR3, TUBB2A, EHF, S100A6, CPE, LGR5, GUCY1B1, PSD3, ZSCAN18, GUCY1A1, CDH11, SORL1, PLEK, CNN3, CENPE, PPBP, HEPH, SRC, EPCAM, HBB,
F2R, HLA-DRB1, SIAH2, ANGPT1, ATP10D, NBPF10, PLS3, THAP12, SNX7, DLK1, ZNF395, VCAN, DACT1, PLEKHF2, DPYD, OGFOD3, GATM, NRGN, S100P, ZNF264, THBS1, RCAN2, GALNT3, PF4, STK17A,
MDFIC, RRS1, ADGRL2, S100A14, ZNF652, LYZ, SHOX2, KHDRBS3, CCNA2, PDGFRA, NR2F1, ZNF329, PDP1, GNAO1, KLF2, PTBP3, TPST2, ZNF551, CCL14, SRSF1, F13A1, COL3A1, EML4, HOXB2, LIG1,
GRAMD2B, VCAM1, IMPA2, TFF3, TPD52L1, ZNF274, ENC1, ID4, YWHAH, PIK3R1, MAD2L1, KLF10, B3GNT2, RASGRP1, ABCC4, SSX2IP, ESRP1, LGR4, SLC39A4, LRRC59, ATP8A1, SCAMP1, ZBED4, PELI2, ITGA4,
CALD1, TMEM158, BCR, THY1, HACD3, NTS, CHST2, CPA3, ANP32E, AKR1C3, LMNB1, MID1IP1, CDC45, MEN1, PITX3, RNF144A, TJP2, DCAF10, SPINT2, ZEB2, DUT, MAP3K5, TWIST1, XYLT1, HCLS1,
CTBP2, PRKCA, SLC35A3, LGALS1, SCG5, KCTD12, GOLIM4, EXPH5, BMI1, CX3CR1, ZNF146, DENND4A, RAPSN, DEPTOR, MAFB, MICAL3, LPAR1, CIAO3, HHEX, NREP, HOPX, CANX, INPP5A, KCNE4, BLTP1,
SPAG6, MFAP3L, PRKACB, TSPAN5, SAP30, ETNK1, RNASE1, SELENOP, PBK, PSMD3, RCN2, TLR4, SYNE3, TGFB1, TMEM47, CST3, DCK, SEC24D, GPR88, GNG11, CLCA1, TDO2, VASP, ADH5, FKBP14,
BAD, LRIG1, ID2, ALDH1A1, GPRASP1, CDC42EP4, AMD1, ERAP1, REL, NID1, NFASC, MEX3D, PAK1, HMGCR, MCTP2, ITPR1, ZNF432, SPINK2, SYPL1, KLK5, NPM3, OAT, RNF19B, HIC2, SLC15A2,
AHNAK2, PRR16, PEA15, IL7, AHR, TK1, ANO3, CSRP3, SRGN, EGFR, SOCS5, PITPNC1, DOCK10, FBN1, PLEKHM1, CSF2RB, SPTBN1, PLXNC1, RRN3, AIMP1, GJA1, TSPYL4, CCNF, GBE1
